Organism: Homo sapiens
Source: CM4AI KOLF21J CRISPRi Gene Perturbation Atlas, Harmonizome

Up-regulated genes (197):
SLC22A25, SAMD9, ACE2, CPO, TMC4, DERPC, LRRC70, C1orf185, SCN4B, IL12B, FXYD7, TBC1D3B, CORO6, SCRT2, FOXD1, TGM5, PKD2L1, TNFSF15, EEF2KMT, GJC2, OAS2, SPINK6, PCDHA2, DRC1, PRSS38,
JAML, DRD2, FAM135B, SLC25A31, TBX21, GLTPD2, MYOC, ATP8A2, GLP2R, SLC36A3, ZNF565, LILRB3, FOXC1, APOC4, DHX40, LITAFD, TINF2, OR9Q1, APOL3, PLGLB2, SLC13A2, SMCO3, NRAP, ANKRD33, TYROBP,
GPR50, TPSD1, ATP2B1, FBXL7, DQX1, KIAA0825, STPG3, FNDC8, ASB15, C20orf144, EZHIP, APIP, ABCC11, FRK, CYP7A1, H2BW2, KRT81, SLC25A52, TIPE2, PLXDC2, CIBAR2, OR5H2, TNFAIP3, CLEC3A, ADAM2,
NOTCH2NLB, PHKG1, DLX4, GP1BB, ASCL1, LTBP2, SMCO1, OR1L8, ACER1, CDH5, GARIN1A, FAM9B, SLITRK2, RAET1E, ZACN, CWC27, POP7, INHA, AQP8, FAM81B, HAND2, LHFPL7, FAM3D, SMIM35, TRH,
AIPL1, MPEG1, CIMIP4, TUBB1, LOC124902694, TMPRSS6, PGBDF, PDLIM3, APOBEC3H, NCF1, H3-5, SCNN1D, HTRA4, GOLGA3, TAS2R43, POTEI, TNIP3, CD22, SAG, GIPC3, KCNV1, NEUROD2, IL23R, SPRR1B, ARNT2,
EGR1, DCT, RIIAD1, DLX3, DMP1, PTGER1, SBK3, GYPB, SIK2, MORC1, LCN9, KIAA1191, SYCP2, NUFIP2, PTH1R, TSPAN5, PLIN1, CHP1, PIWIL2, ZCCHC2, CLEC4E, C1QTNF8, MAGEB17, DMRTC1B, PECAM1,
DLL4, ACSM5, KANK1, CDSN, LOC124903372, KCNN3, VMO1, C9orf85, CYP3A4, LRRC31, POTEE, FBXO22, FBXL19, PAH, CBY1, OR52K1, SPMIP10, DGAT2L6, LILRB5, CCR9, MAP3K2, OLFM4, CHRND, NPIPB9, LRRC19,
IFIT1B, GPR75, PTGIR, B3GNT6, ANKRD18B, NT5E, GABBR1, PKD1L3, PSKH2, PPP1R3A, COL23A1, FOXN4, KCNN4, DRG1, KLRK1, ADORA3, TEKT2, OR4M2, ITIH3, ARRB2, LBHD2, SPRR2B

Silenced gene: NSD2
